Set: CPC011 MCF7 24H-triptolide-10.0
Species: Homo sapiens
Database: Enrichr library LINCS L1000 Chem Pert
Set type: genes differentially expressed after treatment with a drug or compound
Resource: https://clue.io/

Up-regulated or higher (61):
ACKR1, ADCK2, ADK, ALDH6A1, ANK2, APOA1, ARHGEF10, ARID1A, ATP5F1D, CALU, CAT, CBLB, CCNC, CCNF, CD164, CDC42, CTTN, DPT, DR1, DTNA, EBNA1BP2, EID1, FBLN1, G6PC2, GLO1,
GLUL, HSPA13, HSPG2, HTR2C, HTR3A, IDH2, ISL1, ITFG1, KIRREL1, LAG3, LAMB4, LMF2, MPP3, MVB12B, NOX4, NPM1, NPM3, NUDT7, OPRM1, OR2W1, PDE4DIP, PGRMC1, PHC1, PLP2, PPP6R1,
RADX, RBMS1, RREB1, SEC61A2, SLC26A1, SNTB2, SOX11, TCF12, TMT1A, UMPS, WWC2

Down-regulated or lower (83):
- ZNF586 (zinc finger protein 586)
- RAB3GAP1 (RAB3 GTPase activating protein catalytic subunit 1)
- CIAO3 (cytosolic iron-sulfur assembly component 3)
- ALDH4A1 (aldehyde dehydrogenase 4 family member A1)
- PIN1 (peptidylprolyl cis/trans isomerase, NIMA-interacting 1)
- EEF1D (eukaryotic translation elongation factor 1 delta)
- ACTR5 (actin related protein 5)
- PARP1 (poly(ADP-ribose) polymerase 1)
- ASMT (acetylserotonin O-methyltransferase)
- LINC01565 (long independently transcribed non-coding RNA 1565)
- ARPC2 (actin related protein 2/3 complex subunit 2)
- ATN1 (atrophin 1)
- ANKRD36BP2 (ankyrin repeat domain 36B pseudogene 2)
- CENPN (centromere protein N)
- ERAP1 (endoplasmic reticulum aminopeptidase 1)
- BTF3P11 (basic transcription factor 3 pseudogene 11)
- BAD (BCL2 associated agonist of cell death)
- CACYBP (calcyclin binding protein)
- TMEM230 (transmembrane protein 230)
- CDC14B (cell division cycle 14B)
- ANXA11 (annexin A11)
- AKAP13 (A-kinase anchoring protein 13)
- GPR161 (G protein-coupled receptor 161)
- ARSD (arylsulfatase D)
- ENPP1 (ectonucleotide pyrophosphatase/phosphodiesterase 1)
- ATP2A3 (ATPase sarcoplasmic/endoplasmic reticulum Ca2+ transporting 3)
- HROB (homologous recombination factor with OB-fold)
- STAT5B (signal transducer and activator of transcription 5B)
- DUSP3 (dual specificity phosphatase 3)
- MAP2K5 (mitogen-activated protein kinase kinase 5)
- OXA1L (OXA1L mitochondrial inner membrane insertase)
- PHGDH (phosphoglycerate dehydrogenase)
- HLA-DRA (major histocompatibility complex, class II, DR alpha)
- INPP1 (inositol polyphosphate-1-phosphatase)
- TRIB1 (tribbles pseudokinase 1)
- CD4 (CD4 molecule)
- MYL9 (myosin light chain 9)
- NALF2 (NALCN channel auxiliary factor 2)
- ALDOC (aldolase, fructose-bisphosphate C)
- H2BC5 (H2B clustered histone 5)
- METRN (meteorin, glial cell differentiation regulator)
- DNAH6 (dynein axonemal heavy chain 6)
- CCHCR1 (coiled-coil alpha-helical rod protein 1)
- DDX19A (DEAD-box helicase 19A)
- TCERG1 (transcription elongation regulator 1)
- GYS1 (glycogen synthase 1)
- CHIC2 (cysteine rich hydrophobic domain 2)
- ELK4 (ETS transcription factor ELK4)
- ATP9A (ATPase phospholipid transporting 9A)
- TMEM97 (transmembrane protein 97)
- POP4 (POP4 ribonuclease P/MRP subunit)
- DSP (desmoplakin)
- ANXA5 (annexin A5)
- APOC1 (apolipoprotein C1)
- CDV3 (CDV3 homolog)
- LSR (lipolysis stimulated lipoprotein receptor)
- C1GALT1 (core 1 synthase, glycoprotein-N-acetylgalactosamine 3-beta-galactosyltransferase 1)
- DNAJC4 (DnaJ heat shock protein family (Hsp40) member C4)
- TIMP2 (TIMP metallopeptidase inhibitor 2)
- CNOT4 (CCR4-NOT transcription complex subunit 4)
- MRM2 (mitochondrial rRNA methyltransferase 2)
- JADE2 (jade family PHD finger 2)
- ZC2HC1C (zinc finger C2HC-type containing 1C)
- FCAR (Fc alpha receptor)
- GORASP2 (golgi reassembly stacking protein 2)
- CARMIL1 (capping protein regulator and myosin 1 linker 1)
- BSPRY (B-box and SPRY domain containing)
- ARID5B (AT-rich interaction domain 5B)
- TMCO1 (transmembrane and coiled-coil domains 1)
- CAMKK2 (calcium/calmodulin dependent protein kinase kinase 2)
- PAK6 (p21 (RAC1) activated kinase 6)
- HADH (hydroxyacyl-CoA dehydrogenase)
- PSMD2 (proteasome 26S subunit ubiquitin receptor, non-ATPase 2)
- CD3G (CD3 gamma subunit of T-cell receptor complex)
- CTSE (cathepsin E)
- HYAL4 (hyaluronidase 4)
- MNAT1 (MNAT1 component of CDK activating kinase)
- ANPEP (alanyl aminopeptidase, membrane)
- ARHGEF12 (Rho guanine nucleotide exchange factor 12)
- FUBP1 (far upstream element binding protein 1)
- ATXN7L1 (ataxin 7 like 1)
- DNAJB4 (DnaJ heat shock protein family (Hsp40) member B4)
- IL16 (interleukin 16)
